LJP005 BT20 3H-AZD-6482-10
Homo sapiens, Enrichr library LINCS L1000 Chem Pert

Set type: genes differentially expressed after treatment with a drug or compound
Resource: https://clue.io/

Up-regulated or higher (26):
- DLK1 (delta like non-canonical Notch ligand 1)
- STAB1 (stabilin 1)
- KLHDC2 (kelch domain containing 2)
- ESR1 (estrogen receptor 1)
- KLF9 (KLF transcription factor 9)
- IQGAP2 (IQ motif containing GTPase activating protein 2)
- OBSL1 (obscurin like cytoskeletal adaptor 1)
- H1-2 (H1.2 linker histone, cluster member)
- FGFR2 (fibroblast growth factor receptor 2)
- MAN1A1 (mannosidase alpha class 1A member 1)
- ERBB3 (erb-b2 receptor tyrosine kinase 3)
- LPL (lipoprotein lipase)
- PER1 (period circadian regulator 1)
- TSC22D3 (TSC22 domain family member 3)
- VAV3 (vav guanine nucleotide exchange factor 3)
- ITGAV (integrin subunit alpha V)
- CDKN1B (cyclin dependent kinase inhibitor 1B)
- NBR1 (NBR1 autophagy cargo receptor)
- COL11A1 (collagen type XI alpha 1 chain)
- CCNG1 (cyclin G1)
- PDCD4 (programmed cell death 4)
- TMT1A (thiol methyltransferase 1A)
- SESN1 (sestrin 1)
- HSD17B11 (hydroxysteroid 17-beta dehydrogenase 11)
- ACKR3 (atypical chemokine receptor 3)
- RPS4Y1 (ribosomal protein S4 Y-linked 1)

Down-regulated or lower (45):
- ALDH1A2 (aldehyde dehydrogenase 1 family member A2)
- CCDC86 (coiled-coil domain containing 86)
- CCL19 (C-C motif chemokine ligand 19)
- CDC25A (cell division cycle 25A)
- CEACAM6 (CEA cell adhesion molecule 6)
- CHST2 (carbohydrate sulfotransferase 2)
- CIAPIN1 (cytokine induced apoptosis inhibitor 1)
- COL4A2 (collagen type IV alpha 2 chain)
- CXCL8 (C-X-C motif chemokine ligand 8)
- DKK1 (dickkopf Wnt signaling pathway inhibitor 1)
- DUSP4 (dual specificity phosphatase 4)
- DUSP5 (dual specificity phosphatase 5)
- EFNB2 (ephrin B2)
- EIF5 (eukaryotic translation initiation factor 5)
- FGFBP1 (fibroblast growth factor binding protein 1)
- FGFR1 (fibroblast growth factor receptor 1)
- FOSL1 (FOS like 1, AP-1 transcription factor subunit)
- HBEGF (heparin binding EGF like growth factor)
- HMGCS1 (3-hydroxy-3-methylglutaryl-CoA synthase 1)
- IER3 (immediate early response 3)
- IFRD2 (interferon related developmental regulator 2)
- JMJD6 (jumonji domain containing 6, arginine demethylase and lysine hydroxylase)
- KAT6B (lysine acetyltransferase 6B)
- LDLR (low density lipoprotein receptor)
- LSR (lipolysis stimulated lipoprotein receptor)
- LTF (lactotransferrin)
- MAFF (MAF bZIP transcription factor F)
- MALL (mal, T cell differentiation protein like)
- MAT2A (methionine adenosyltransferase 2A)
- MGLL (monoglyceride lipase)
- MYC (MYC proto-oncogene, bHLH transcription factor)
- PFKP (phosphofructokinase, platelet)
- PHLDA2 (pleckstrin homology like domain family A member 2)
- PTGDS (prostaglandin D2 synthase)
- PTHLH (parathyroid hormone like hormone)
- RAB20 (RAB20, member RAS oncogene family)
- S100A12 (S100 calcium binding protein A12)
- S100A6 (S100 calcium binding protein A6)
- SFN (stratifin)
- SPINT2 (serine peptidase inhibitor, Kunitz type 2)
- SPRY2 (sprouty RTK signaling antagonist 2)
- TGM2 (transglutaminase 2)
- TIMM9 (translocase of inner mitochondrial membrane 9)
- TNFRSF12A (TNF receptor superfamily member 12A)
- VIM (vimentin)
